Cebpβ-Overexpressed Alveolar A20-Ad Treatment GSE117690 1
Mus musculus, Enrichr library RNAseq Automatic GEO Signatures Mouse

Study: GSE117690
Set type: genes differentially expressed between conditions of a GEO RNA-seq study

Up-regulated or higher (250):
1700020L24Rik, 1700020N01Rik, 1810010H24Rik, Acd, Acot9, Actr6, Akr1b1, Akr1b8, Alox5ap, Angptl4, Anxa1, Arhgap9, Arl11, Atp1b3, Atp5mc3, Atp5mf, Atp5mg, Atp5pb, Atp6v0c, Atp6v0d1, Atp6v0e, Atp6v1b2, Atxn10, Bad, Basp1,
Blvra, Btf3, C5ar1, Ca4, Calm2, Carmil2, Ccl6, Ccnb1, Cd177, Cd48, Cd63, Cd9, Cdc42ep3, Cdca3, Cdk4, Cdkn2c, Cdt1, Ch25h, Chil3, Clec4a2, Cmas, Cmtm7, Colec12, Commd3, Cope,
Coq10a, Cox5a, Cox5b, Cox6b2, Cox7b, Cryab, Cstb, Ctsk, Cyc1, Cyp4f16, Ddx39a, Dgat1, Dgcr6, Dhrs7b, Dipk1a, Dusp5, Dynlt1b, Ear1, Ebp, Ece2, Ech1, Elof1, Elovl1, Emp3, Entrep1,
Epor, Ethe1, Exosc1, F8a, Fabp1, Fabp7, Fam89a, Fcgr3, Fcgr4, Fcor, Fen1, Fkbp2, Fos, Fst, Fxyd5, Gapdh, Gins1, Glrx, Gm10053, Cycs, Gm15421, Gm31520, Gm3362, Gm43215, Gm45062, Gpd1,
Gpx1, Gstm1, H2bc4, H4c18, Hgsnat, Higd2a, Hint1, Hpgd, Hsd3b7, Id1, Id2, Idh1, Idh3a, Idh3g, Itih5, Itm2b, Jkamp, Kdg4, Klra2, Lactb, Lgals1, Lgals3, Limd2, Lin37, Lrrc27,
Lsm2, Lyz2, Mapre3, Matn2, Mettl18, Mn1, Mpc2, Mrpl12, Mrpl34, Mrpl41, Mrps21, Mrps23, Mrps25, Mrps34, Msrb1, Mt1, Mtx1, Nans, Ndufa12-ps, Ndufa3, Ndufs4, Nhp2, Nicn1, Nme1, Nop10,
Ear2, Nutf2-ps1, Oaf, Id3, Ost4, Otulinl, Pbx3, Pclaf, Pdgfc, Pef1, Penk, Pfdn2, Pigf, Pgk1, Phf5a, Plaur, Pld4, Plin2, Plp2, Plpp3, Pmf1, Pnpla2, Polr2d, Polr2h, Pomp,
Ppdpf, Psma3, Psma6, Psmb1, Ptges3-ps, Pttg1, Pxmp4, Rabggtb, Rack1, Rad9b, Ramp1, Rarres1, Rbmxl1, Rcan1, Renbp, Rgs2, Rnase2a, Rnaseh2b, Rnasek, Rpl10-ps3, Rpl18a, Rpl23a, Rpl32, Rpl39, Rpl7l1,
Rpp21, Rps25, Rps26, Rps28, Rps7-ps3, Rwdd1, S100a1, S100a10, S100a11, S100a8, Sat1, Scarb1, Spp1, Sh2b2, Sh2d1b1, Shf, Shmt2, Sigmar1, Sirpb1c, Slc25a5, Slc36a2, Slco4a1, Smim11, Sys1, Tax1bp3,
Tecr, Timm10b, Tle5, Tmbim4, Tmem14c, Tmem208, Tmem70, Tmsb4x, Tnfrsf26, Tomm5, Tpbgl, Trappc5, Tsg101, Tspan4, Tyrobp, Uba52, Ubl5, Ugt1a9, Uqcr10, Urm1, Vsig8, Wdr74, Zfp414, Zfp768

Down-regulated or lower (250):
I830077J02Rik, Ptch1, Hivep1, St8sia4, Hycc1, Snx29, Rnf141, Kcna3, Pard3, Supt6, Usp33, Nhlrc2, Gbp10, Golgb1, Tcaf2, Lats2, Arid5b, Rtp4, H2-Q6, Kdm1b, Cxcl1, Clip1, Igf2bp1, Phf11d, Lgr4,
Ccdc82, Trim24, Nckap1, Slc25a12, Nlrp3, Mlkl, Rasgrf2, Ift172, Xdh, Rpgrip1l, Acod1, Nif3l1, Gm21985, Them4, Casp4, Nabp1, Prodh, Zfp607a, Atf6, Megf9, Phtf2, C3, Il1a, Abcb1a, Mecp2,
Cdk6, Gbp5, Prkacb, Oas3, Lrch3, Bst2, Gbp6, Isg15, Fmnl2, Slc43a3, Oasl2, Cd24a, Slfn8, Birc3, Hif1an, Tet2, Gpd2, Tnf, Adnp2, Kdm5a, Cblb, Traf3, Nlrc5, Bcl9l, Man2a1,
Mcmdc2, Mef2c, Exo1, Chd2, Abcc5, Fnbp1l, Naip2, Ticam2, Jag1, Osbpl3, Dst, Lcn2, Zbtb37, Gbp2b, Prdm2, Ifi204, Slc9d1, Slc25a37, Aoah, Tcf20, Ets2, Insl6, Ppp1r12a, H2-T27, Cflar,
Fbxw7, Arhgap26, Zkscan5, Fyb1, Fanca, Tjp1, Pml, Irak3, Cd72, Nrcam, Rnd3, Enpp4, Dcaf1, Saa3, Krt222, Calcr, Rab11fip4, Vcl, Rapgef2, Irf9, Herc6, Rasgrf1, Antxr2, Adgre1, Rnf213,
Gm10645, Ubr4, Cep85l, Zfp369, Cpd, Celf3, Hspa1a, Atp8b2, Rnf214, Oas2, Glg1, Mest, Zc3h12c, Mmp14, Hivep2, Gm43302, Spata13, Cemip2, Hspa4l, Slc49a3, Stat2, Eeig2, Cfb, Agrn, Card6,
Prkn, Ubxn2b, Bckdhb, Tet1, Gm12250, Btbd9, Nfkbiz, Pde4d, Snrnp200, Myo10, Lcor, Cysltr1, Ptprj, Clec4e, Serpinb1a, Myo6, Acsl1, Sprtn, Kif13b, Edrf1, Hspa1b, Irf7, Cxcl3, Gm20547, Parp12,
Atrnl1, Ifnar1, Cald1, Gbe1, Iqgap2, Lox, Slmap, Agbl2, Rbm12b1, Gbp7, Khnyn, Atxn1l, Rab11fip1, Usp18, Gm14296, H2-Q7, Tnfaip3, Bltp3a, D16Ertd472e, Arhgef37, Helz2, Scaf4, Klhl23, Amer1, Rnf169,
Pdzd2, Serf1, Fap, Rest, Gemin5, Gm9531, Fancm, Wfs1, Sipa1l1, Arhgap35, Bdp1, Fstl1, Hsph1, Acad11, Znfx1, Fhip1b, Ccl3, Afdn, Zfp113, Itgam, Gldc, Gbp2, Cmtr1, Zdhhc2, Tanc1,
Arrdc3, Ifi211, Cxcl2, Ezr, Efr3b, Gm8113, Marcks, Irgm1, Megf8, Hmcn2, Mideas, Rigi, Arhgap31, Tmc3, Golim4, Gabbr1, Ankrd50, Man1a, Cc2d2a, Serinc5, Glcci1, Rad54l2, Aff1, Jarid2, Ptk2
